# HTR1B

Organism: Homo sapiens
Source: Harmonizome dataset LINCS L1000 CMAP CRISPR Knockout Consensus Signatures
Set type: gene perturbation
Association: gene-gene associations by differential expression of gene A following perturbation of gene B
Measurement: gene expression by L1000 assay

5-hydroxytryptamine (serotonin) receptor 1B, G protein-coupled. The neurotransmitter serotonin (5-hydroxytryptamine; 5-HT) exerts a wide variety of physiologic functions through a multiplicity of receptors and may be involved in human neuropsychiatric disorders such as anxiety, depression, or migraine. These receptors consist of several main groups subdivided into several distinct subtypes on the basis of their pharmacologic characteristics, coupling to intracellular second messengers, and distribution within the nervous system (Zifa and Fillion, 1992 [PubMed 1359584]). The serotonergic receptors belong to the multigene family of receptors coupled to guanine nucleotide-binding proteins.[supplied by OMIM, Oct 2009] (NCBI Entrez Gene Database, 3351)

Increased expression (250):
HOXC6, CXCL14, DNAJA3, OLFM1, RPS4Y1, CA2, ADIRF, TMT1A, CFD, PRDX2, ZBTB18, CLU, GAS1, LSM5, IMPA2, FASN, FGFR3, HBB, TXLNA, LYZ, SUB1, CPT1A, FOXF1, UCP2, FADS1,
ANPEP, NFIB, MTUS1, ENPP2, PRKDC, TFPI, FANCI, MT1E, TMSB15A, FGFR1, HELLS, EGLN3, RAPSN, CD36, FABP4, EIF4G1, SELENOP, SDC2, BTBD3, RGS5, IGFBP5, TBL1XR1, COL3A1, KIF14, CHN1,
TFDP1, COL15A1, TUBGCP3, NTS, ACKR3, GTSE1, CD93, RTN2, SCD, SKP2, LIG1, FGFR2, PTCH1, NAA40, KIF20A, VPS28, IGF1, CFH, CDCA4, CTBP1, CYP2B6, ARHGAP29, PCDH17, NUP85, ARHGEF40,
TNC, FBLN2, PBX1, WDFY3, NID1, CCL19, PLTP, VWF, KIF18B, TSPAN12, PRC1, DCXR, GATM, SEPTIN10, CPS1, P4HB, SLC6A8, EVA1B, KDM5D, TCFL5, ZCCHC14, PBK, DNMT1, ANKS1A, FAM13A,
MDFIC, SLC24A3, LHFPL6, SYBU, RAPGEF5, ITIH5, XK, CCNF, HNRNPA3, RAD9A, PLA2G2A, HADHA, SFRP1, SRSF1, COL6A2, SPARCL1, POGLUT2, TIMM17B, HNRNPR, FBXO21, GOLGA8A, SLIT2, FUBP1, OIP5, HHEX,
GAA, RAD51AP1, CDC7, GSTM3, NCAPD3, NLGN4X, INSR, KIAA0232, CPE, SUCLG2, E2F8, MT1F, NEMP1, KAZN, ASF1B, CIRBP, FBXO5, PRPS2, PCOLCE, PLK1, AQP1, ELAC2, RUVBL1, SERPINF1, PLXNB1,
CD320, ELK3, NPM3, MSANTD2, FANCG, TACC3, CCL21, CSF2RB, CEP170, SLC29A1, PIK3C2B, HNRNPA2B1, PHKA2, SERPING1, HNRNPM, AXL, LGALS13, SEMA3F, LAMA5, B3GNT1, CD302, LTBP2, ZCCHC24, ABHD3, LAMP5,
PHACTR2, SLC38A1, SUZ12, MAB21L2, CEP43, SPC25, C8orf33, TBC1D9, CST3, PCSK6, NMU, MACROD1, SHMT1, CREBZF, BAD, RBBP4, CBR3, PAFAH1B1, CDKN2C, ARGLU1, NSD2, SLC37A4, CEBPA, FUT1, CDKN1C,
NUP107, RMI1, TOP2A, DDX46, PROCR, LRP8, NBEA, SDC3, ECH1, CYP26B1, SRGN, GOLM1, LY6E, PLCB3, NUP153, PCNA, SEMA6A, SLCO4A1, PAXIP1, ISYNA1, NCAPG, ICMT, ZDHHC17, SPON2, NR2F1,
INPP5A, JADE1, PPARG, SLC30A1, MYBL2, MCM5, MELK, CYC1, COL4A2, TMPO, KIF23, PAQR4, DAG1, AZF1, SAXO6, TLCD3A, SDF4, PCMTD2, SYNM, RUFY3, PTPRN2, PNISR, NHLRC2, REV1, LIMCH1

Decreased expression (250):
LTF, LCN2, XIC, GPRC5A, SERPINB2, ALOX5AP, CXCL8, CEMIP, CHAC1, IFI27, CD59, UBE2L6, HTRA1, CTSD, DDIT3, SLPI, KRT15, TP53I3, FKBP11, S100A9, CDKN1A, MAL, GABRP, ISG20, TM4SF1,
S100A8, TNFAIP3, RELB, ANXA1, FOSL2, CD9, LCK, RCBTB2, INHBA, DKK1, KRT14, PDZK1IP1, KRT5, GADD45A, CXCL2, HACD1, HDAC9, CXCL3, FOS, EMP1, CCL20, PITX3, PLAUR, NRCAM, SFRP4,
TNFRSF12A, MICAL2, PHLDA2, EGR2, IER5, COG7, MMP8, COCH, CSTB, ZIC1, DNAJB9, CLTB, IPO13, CST7, MYO5A, MLPH, CAPN3, IFI6, IFI44, IL2RG, TARP, NAMPT, CEACAM1, DSP, CEACAM8,
TACSTD2, HERC6, BPI, FABP7, CD3D, DEPTOR, RGS10, H2BC5, PTK2B, SORT1, BCL2A1, PHACTR1, ATF3, IFIH1, BAMBI, PODXL, TUBB2A, OPTN, ATP6V0E1, COL9A2, SCG5, THBS2, JMJD6, PRSS23, IGLL1,
PDLIM1, GRN, KRT6A, MAFF, CHI3L2, GALNT3, S100A7, BHLHE41, PSMB9, CRYAB, LSP1, MZB1, CORO1A, HERPUD1, SLC18A1, ITGAM, GLRX, CLDN7, PTPN7, CLDN8, SNAI2, H2AC6, TNFSF4, CEBPG, GALNT1,
STK38L, ERAP2, WARS1, GYPC, PRKCH, KRT81, CSTA, REEP5, VLDLR, IFRD1, BAX, PPP1R15A, IL1RN, RRAGD, TIPARP, S100A10, SNCA, PFKP, SCN3A, ZFP36L2, SPINK2, DNTT, TNFRSF17, FCN1, GALNT14,
LCP1, CDA, SLC2A5, POSTN, LTA4H, ARMCX1, ANXA11, SARS1, CCNB1IP1, MMP7, BTF3P11, HSPA1A, NVL, CXCL5, LINC00623, MALL, OAS2, POLDIP2, RALA, RHOC, PDE4DIP, LAMC2, PHF11, IFI35, LPIN1,
ATP5F1C, SH3BGR, RGS4, AAMDC, QPCT, IL32, IFI44L, CALB1, KYNU, GPN1, ZNF365, KRT19, ATP6V1F, IFIT1, YPEL5, DNAJB1, TREM1, SAT1, GPM6B, ARHGEF3, ARL4C, EREG, FOLR1, BPHL, RFTN1,
TAX1BP3, PTPN22, PIK3C3, ENC1, LY96, LPAR6, SERPINA3, AOC1, LIF, KRT13, SP100, ARF4, RGS17, PPA1, BABAM2, UBASH3A, YME1L1, CD177, SLC5A6, STAT1, AREG, RTP4, PMAIP1, GSTO1, PARD3,
SERPINB8, DUSP2, PADI2, LGMN, HSPA5, CDH1, NT5E, IKBKE, CA8, CAMP, PCSK1N, KLRK1, ATP6V1E1, PTHLH, GPR65, JUNB, ACP1, DHRS2, PMEPA1, TRAF3IP2, CAMK2N1, IQGAP1, NSA2, USP18, KLF6

Link: https://ncbi.nlm.nih.gov/gene/3351
